CPC006 HCT116 6H-pi 103 hydrochloride-11.1
Homo sapiens, Enrichr library LINCS L1000 Chem Pert

Set type: genes differentially expressed after treatment with a drug or compound
Resource: https://clue.io/

Up-regulated or higher (108):
ABHD6 ABI2 ADCYAP1 ADM ADRA1A AGFG2 AGPAT1 AKAP13 ALDH7A1 ALG12 ALG8 AMACR ANK1 ARL6IP4 BBS4 BHLHE40 BIRC3 CA3 CA4 CALU CAPN1 CAPN10 CAPN9 CCDC144A CCDC88A
CDK10 CEACAM6 CEP57 CFH CLCNKB CLIP1 COLEC12 COLQ CRLF1 CRTAP CWC25 CYP2A7 DACT1 DECR2 DHX38 DPM2 DPT DST ECEL1 EIF3A EPS15 ESD ESYT1 ETAA1 FOXG1
FOXN3 GJB3 GNAI2 GNG5 GPER1 GUF1 H2BC8 HDAC6 HERC5 HESX1 HMGA2 HNRNPA3 IDUA IER3IP1 IFT81 IL16 IL1B IL22RA1 INF2 ITGA7 LAMP2 LPCAT4 MAP2K2 MEIS3P1 MEST
MFNG MT1G MTMR7 NBR1 NCR3 NFKBIB NRP2 NRSN2 NRTN PARP1 PCDH1 PDE4DIP PLS1 PPFIBP2 PPIA PRAMEF11 PRG4 PRPF18 PSMA7 PSMD10 QKI RC3H2 SHTN1 SYNRG TCF12
TP53 UBR7 XK YWHAE ZWILCH ZWINT ZXDB ZXDC

Down-regulated or lower (64):
ADCK2, AKR1B1, AMDHD2, AP1M2, AP3S2, ARHGAP28, ATG9A, ATP6V1D, BAHCC1, BAP1, BTC, CAPRIN2, CCHCR1, CCL18, CD1B, CD55, CDC40, CDK7, CNOT4, COL8A2, CORO1A, CTRB2, CYLD, DEPDC5, DERA,
DTNB, EDA2R, EED, EGFL6, EHBP1, ELAVL4, ELOVL6, EML3, ESS2, FASN, FGFR2, FHL2, FKBP4, GABRR2, GFRA2, GGTLC2, GP2, GRIN2C, GTSE1, HADHA, HEG1, HSPG2, INPP1, JPT2, KLHL21,
MYO1F, NOP14-AS1, NOSIP, NUDT21, PHGDH, PRSS23, RFX5, SH3BP5, SMYD3, SOX11, TAFAZZIN, UBE3C, ZNF586, ZNF862
